Set: CPC012 HA1E 6H-km00799-10.0
Species: Homo sapiens
Database: Enrichr library LINCS L1000 Chem Pert
Set type: genes differentially expressed after treatment with a drug or compound
Resource: https://clue.io/

Up-regulated or higher (79):
AAK1 ADAMTS7 ADAMTS8 AMPH ANK2 ANO10 APMAP ARID4A ATP5MJ ATXN2L AURKA BRCA1 BSPRY C5 CACNA1D CALU CCND2 CD44 CD58 CDC14B CEP104 COPZ1 DDX31 DICER1 DNTTIP2
DTNA EI24 EIF4B ENPP1 FERMT2 GOLGA2 HAVCR1 HLA-DRA HSP90B1 HSPH1 HUNK HUS1 IGHM ITCH JMJD7 KCND3 LRPAP1 MELK NEU2 NPEPL1 NPR2 NPY4R NREP NRIP3 PATJ
PGGT1B PKLR PLCB3 POU3F2 PPP1R14B PRPF18 PTK2B REEP4 RFPL2 RGS5 RPA1 RPL18 RREB1 STX1A TCP11L1 TMEM106C WASHC3 WNT7A WSB2 XK ZKSCAN5 ZNF10 ZNF839 ZNF84 ZNF93
ZNHIT1 ZNRF4 ZP2 ZRSR2

Down-regulated or lower (32):
LARP1 DHX29 DR1 TGFBR2 ACTL7A ASGR2 DLK2 CNTNAP1 NR1H2 FPGS CACNB1 CYLD CENPS CALCB KAZN HADH HNRNPH2 HSD17B12 EIF4EBP1 TERT DST ATG3 GATA3 LDB3 CDH4
FAS APOA1 ABCB9 ST6GALNAC2 ADCY2 NUP188 MVB12B
